Gene set: NPAS2
Species: Homo sapiens
Database: Harmonizome dataset CM4AI KOLF21J CRISPRi Gene Perturbation Atlas
Description: neuronal PAS domain protein 2. The protein encoded by this gene is a member of the basic helix-loop-helix (bHLH)-PAS family of transcription factors. A similar mouse protein may play a regulatory role in the acquisition of specific types of memory. It also may function as a part of a molecular clock operative in the mammalian forebrain. [provided by RefSeq, Jul 2008] (NCBI Entrez Gene Database, 4862)
Set type: gene perturbation
Association: gene-gene perturbation associations by differential expression of gene A following perturbation of gene B
Measurement: gene expression by RNA-seq

Increased expression (203):
SLFN11, OSR2, UCP3, ARHGAP36, OLIG3, XCL1, ADH1A, GABRA4, ASPA, TNFSF15, CNTNAP4, WNT3A, NYAP2, SLC6A1, GPR55, CAMP, UGT1A1, PCDHB7, FOXA2, FOXA1, NUGGC, TAL2, SP7, OXT, AVP,
PRDM13, BMP3, ASGR2, TMC8, LUZP4, ETV2, DDX21, HBZ, PNOC, RFPL3, MGARP, ARPP21, SMIM9, CELA1, OCSTAMP, TMEM191B, ADAT1, TPPP, FOLR1, TEKTL1, RAG1, HTRA4, TCERG1L, STX11, SRGN,
C1QTNF9B, GATA3, DYNAP, C3AR1, OTOS, STYXL2, C3orf85, CFAP97D2, CFAP141, PCARE, CFAP100, CCDC198, LORICRIN, LOC112694756, HNF1B, LGSN, TAS1R1, CCR6, GATA6, CLDN9, MAP1LC3C, GDA, PVRIG, SLC22A11, PLVAP,
IL31RA, SCN10A, SLC22A25, IL1RN, RBM44, UTS2, CCR3, PRR4, PIWIL3, SLC45A2, ZIC4, TMPRSS11A, CLEC1B, CTAGE9, GOLGA8R, LRRIQ3, KLF2, SULT2A1, FKBP1C, NIPAL4, PAGE4, RSPH10B2, GP5, FCN3, CMTM2,
SLA2, CH25H, CFH, RGS13, OR56A1, EXTL1, CLEC4D, TRIM55, KLHDC1, ANKRD55, TPPP3, PRH2, CA5A, LHX2, CD27, CDH26, EGR2, FBXO47, C2CD4A, PCDHGA5, NUPR1, CCL17, TSNAXIP1, TEKT2, TEX19,
COL6A5, GPR50, TCF21, MIXL1, BIN2, ATP6V0D2, PSMA8, PADI4, MSANTD1, TAS2R46, ANGPTL6, CEACAM20, RNF39, POPDC2, FXYD4, RHOJ, NPR3, RNASE6, ITGAD, NLRP14, SMCO1, GLT6D1, CHAD, MC5R, FGF18,
AGR2, CHRM1, PDCD1, ANKRD2, DENND6B, CXCL3, KIF18B, PAPSS1, SYT14, MAGEH1, CDPF1, ARHGDIG, PCDHB10, GNA11, KDR, ANXA11, PPP2R5A, RHOT1, HOOK3, COL8A2, TCEANC2, FAT3, GFPT1, MAPK1IP1L, DDX56,
NHSL2, ANGPTL4, HDAC9, TBC1D17, CRYBG1, STC1, MX1, NUDT13, IDH3B, SLC25A33, NSF, COL6A2, MKRN1, TRPM7, MTERF1, PCMTD1, DOP1A, VCF2, WLS, DHPS, FNTA, CLIP1, SLC39A9, LOC107985101, DYRK1B,
HCN2, HJURP, GIPC1

Decreased expression (109):
RPL3L, SPAG4, ADPRH, MC1R, CCDC25, NAA35, ETNPPL, KRTDAP, ZMAT2, TMEM144, BNIPL, ATL1, ZDHHC9, DGAT2, SERF1A, UBE2V1, AUP1, PNPLA7, TNFRSF11B, TENT4A, NBPF26, SCN4B, LINC02560, GPRC5B, RPS27L,
LYL1, SLC60A1, SFRP5, PCDHGA9, PVALEF, DUSP9, PDE6C, IQCJ, B3GNT6, CYP27B1, NPPC, ZNF446, TFEB, C1orf162, OR1F1, PROC, MUSTN1, MGAM, HRH4, CSF1, GUCY2D, C10orf90, RIPPLY2, SERPINA5, KRT222,
P2RY13, CBFA2T3, APBB1IP, CSPG4, SHOX2, EFCAB3, CRYBB3, SLC25A31, MYO15A, LPO, OSER1, C22orf15, ZNF225, CD7, TNPO3, AAGAB, TIA1, RASGRP4, OGDHL, SAMD14, RBX1, LYPD3, NUF2, TEPSIN, RPS20,
CYP4X1, CCDC28B, CCPG1, EIF3E, RHBDF1, ASB2, DYNLRB1, IL4I1, PRPH2, HYAL1, ADH6, CNNM1, OCA2, GSE1, FGF13, CIDEB, EIF4B, PNPLA3, EIF1B, CASP2, HOMER1, PRMT2, EIF4G3, XRCC1, UCKL1,
RIPK2, MTPAP, ZFR2, SERP2, CRMP1, NOTO, ZNF572, GRM8, ZNF93
